Organism: Homo sapiens
Source: Enrichr library LINCS L1000 Chem Pert
Set type: genes differentially expressed after treatment with a drug or compound
Resource: https://clue.io/

Up-regulated or higher (63):
ALDOB, ALMS1, ARIH2, ASB4, ASCL1, ATP6V0A1, ATP6V0E1, BAX, BBX, BCKDHB, BCL7A, BICD1, BTD, CA3, CALM1, CAPRIN1, CCL2, CCL22, CDC42, CNTNAP2, CTSE, CUL9, CXCR4, CYP2E1, DENR,
DNAH3, EIF1AX, ERG, EXOSC4, FLNA, FLT1, FOXJ3, FUBP1, GMFB, HESX1, ITGA4, ITGA8, JAG2, KATNA1, KHDRBS1, KIRREL1, LILRA6, MPZL1, NR0B2, NR4A3, NSUN5, NUDT9, OXSM, PCNX1, PGRMC1,
PKP1, PLA2G2E, PRKX, RELB, RMC1, RRAGA, SEC61A2, SHCBP1L, SMYD3, SNTB2, TPI1, TRIB3, TRIM13

Down-regulated or lower (81):
- ABCG1 (ATP binding cassette subfamily G member 1)
- ABHD2 (abhydrolase domain containing 2, acylglycerol lipase)
- ADRB2 (adrenoceptor beta 2)
- ALDH18A1 (aldehyde dehydrogenase 18 family member A1)
- ALDH3A1 (aldehyde dehydrogenase 3 family member A1)
- ALDH3A2 (aldehyde dehydrogenase 3 family member A2)
- AQP1 (aquaporin 1 (Colton blood group))
- ARHGAP28 (Rho GTPase activating protein 28)
- ARHGAP35 (Rho GTPase activating protein 35)
- ARL6IP1 (ARL6 interacting reticulophagy regulator 1)
- ARRB2 (arrestin beta 2)
- ASAP3 (ArfGAP with SH3 domain, ankyrin repeat and PH domain 3)
- ATG9A (autophagy related 9A)
- ATXN7L1 (ataxin 7 like 1)
- B9D2 (B9 domain containing 2)
- BCLAF1 (BCL2 associated transcription factor 1)
- BEX4 (brain expressed X-linked 4)
- BHLHE40 (basic helix-loop-helix family member e40)
- BNIP3L (BCL2 interacting protein 3 like)
- BPESC1 (blepharophimosis, epicanthus inversus and ptosis candidate 1)
- C6orf47 (chromosome 6 open reading frame 47)
- CA4 (carbonic anhydrase 4)
- CABIN1 (calcineurin binding protein 1)
- CASP1 (caspase 1)
- CASP2 (caspase 2)
- CD81 (CD81 molecule)
- CEBPZ (CCAAT enhancer binding protein zeta)
- CLINT1 (clathrin interactor 1)
- COBLL1 (cordon-bleu WH2 repeat protein like 1)
- CSRNP2 (cysteine and serine rich nuclear protein 2)
- CSRP2 (cysteine and glycine rich protein 2)
- CSTF1 (cleavage stimulation factor subunit 1)
- DDX6 (DEAD-box helicase 6)
- DLEC1 (DLEC1 cilia and flagella associated protein)
- DLGAP1 (DLG associated protein 1)
- DNPH1 (2'-deoxynucleoside 5'-phosphate N-hydrolase 1)
- DPP6 (dipeptidyl peptidase like 6)
- DPY19L2P2 (DPY19L2 pseudogene 2)
- EFCAB11 (EF-hand calcium binding domain 11)
- EIF1AX (eukaryotic translation initiation factor 1A X-linked)
- EPAS1 (endothelial PAS domain protein 1)
- EXT1 (exostosin glycosyltransferase 1)
- EXTL3 (exostosin like glycosyltransferase 3)
- FBXO9 (F-box protein 9)
- FOXA2 (forkhead box A2)
- FOXO1 (forkhead box O1)
- FRY (FRY microtubule binding protein)
- FUBP3 (far upstream element binding protein 3)
- GM2A (ganglioside GM2 activator)
- GRM2 (glutamate metabotropic receptor 2)
- GTSE1 (G2 and S-phase expressed 1)
- HCG4 (HLA complex group 4)
- HDAC6 (histone deacetylase 6)
- HGFAC (HGF activator)
- HLF (HLF transcription factor, PAR bZIP family member)
- IFT81 (intraflagellar transport 81)
- INHBE (inhibin subunit beta E)
- KNOP1 (lysine rich nucleolar protein 1)
- LAMA3 (laminin subunit alpha 3)
- LPGAT1 (lysophosphatidylglycerol acyltransferase 1)
- MMP1 (matrix metallopeptidase 1)
- NIPSNAP2 (nipsnap homolog 2)
- NPM1 (nucleophosmin 1)
- NQO2 (N-ribosyldihydronicotinamide:quinone dehydrogenase 2)
- NR3C1 (nuclear receptor subfamily 3 group C member 1)
- PLK1 (polo like kinase 1)
- PRDM13 (PR/SET domain 13)
- PREPL (prolyl endopeptidase like)
- RAI14 (retinoic acid induced 14)
- SESN1 (sestrin 1)
- SH3BP5 (SH3 domain binding protein 5)
- SLC25A13 (solute carrier family 25 member 13)
- SMNDC1 (survival motor neuron domain containing 1)
- SPEN (spen family transcriptional repressor)
- SPTLC2 (serine palmitoyltransferase long chain base subunit 2)
- SYT11 (synaptotagmin 11)
- TMEM109 (transmembrane protein 109)
- URI1 (URI1 prefoldin like chaperone)
- XBP1 (X-box binding protein 1)
- ZNF821 (zinc finger protein 821)
- ZNF83 (zinc finger protein 83)

Gene set: CPC006 U937 6H-as605240-10.0
